Set: Ibuprofen-90 mg/kg in Corn Oil-Rat-Liver-3d
Species: Rattus norvegicus
Database: Enrichr library DrugMatrix
Set type: genes differentially expressed in rat or human cells and tissues after a compound
Resource: https://ntp.niehs.nih.gov/drugmatrix/

Up-regulated or higher (258):
A2m Abcb6 Abcf2 Abhd14b Abi1 Acadm Acat1 Acsl1 Acsl4 Adam10 Adipor2 Adora3 Adss2 Agxt2 Ahcy Ak3 Akap4 Akr1d1 Akr7a3 Alb Ang Apoa2 Apoc1 Arf5 As3mt
Tat Atp5mc3 Baat Banf1 Bkgd Bzw1 C13h1orf115 C1qa C1qbp C4bpa Ccdc47 Ccdc80 Cd14 Cd302 Cdc42 Cdip1 Cdo1 Cela1 Ces1c Cfi Cisd1 Cldn3 Cltc Cmpk1 Coa5
Comt Copa Cops9 Copz1 Cpb2 Cpeb4 Cpq Cr1l Crb3 Creg1 Crot Csad Csrp1 Cth Ctsc Cxxc5 Cyb5a Cycs Cyp2a2 Cyp2c11 Cyp2c22 Cyp3a18 Cyp3a23-3a1 Dars1 Ddc
Ddx6 Dennd5a Dhtkd1 Dio1 Dmgdh Dnajc3 Dpyd Dstn Echs1 Egfr Enpp2 Ephx1 F5 Fabp7 Fgb Fmo1 G6pc1 Gamt Gars1 Gc Gclc Gda Gdi2 Gldc Glod5
Gnpnat1 Golga7 Gpm6a Gsap Gsta2 Gstm1 Gstp1 Gstt3 Gucy1b2 Hao2 Helz2 Hp Hrg Hsd17b12 Hsd17b6 HSD3B Htra1 Icam1 Immt Inhbe Insig2 Isca2 Jpt2 Kat2b Kcna2
Khk Pnp Klkb1 Kynu Larp4b Ldha Ldhal1 Lman1 LOC302085 LOC685548 Lrp1 Mal2 Maob Map2k5 Mcee Mdh2 Mgst1 Mpc1 Mrfap1 Mrpl16 Mrps5 Mrps7 Mst1 Mtarc2 Mtch2
Ndufb10 Ndufb11 Nedd4 Nipsnap1 Nipsnap3a Nnt Nrep Nsmaf Nt5e Olr59 Otc Oxa1l P4hb Pabir1 Pah Pcbp1 Pcca Pck1 Pdia4 Pecr Pef1 Perp Pfkfb1 Pgam1 Pgrmc1
Pigr Pkig Plg Ppp1r3c Ppp2r1b Ppp2r5e Prdx1 Prkd3 Proc Prpsap2 Psma1 Psmd2 Rarres2 Rb1 Rdh16 Rfx7 Rpl6 Rps17 Rps3a Rraga Rrp7a Samm50 Scp2 Sec11a Sec22b
Sec31a Selenbp1 Selenof Selenop Serp1 Serpina3m Serpina3n Serpind1 Sft2d2 Shfl Slc10a1 Slc16a1 Slc19a2 Slc22a18 Slc25a3 Slc27a2 Slc2a2 Slc37a4 Slc38a4 Slc39a8 Slc40a1 Slco1a1 Smim14 Spcs3 Srsf5
Ssr2 Stac3 Stard7 Steap3 Stmp1 Sult1a1 SULT1C1 Sult1e1 Tfrc Thnsl2 Timm23 Tln2 Tm4sf4 Tmbim6 Tmed2 Tmed7 Tmem176a Tmem205 Tmt1a Tpcn1 Tram1 Tsc22d1 Tubb4b Txnip Ube2b
Ubqln1 Ugdh Ugt2b15 Unc5a Uqcrc2 Uso1 Vtn Zfp36l1

Down-regulated or lower (342):
Itih3, Sar1b, Son, Akr1a1, Ndufs7, Hmgcs1, Mtarc1, Pmvk, Rps15, Calm2, Chchd3, Psmb3, Ddx27, Psmb4, Ankrd13c, Rbbp7, Fam89b, Atp6v0b, Stard10, Nupr1, Pts, Orm1, Rnase4, Gck, Rpl39,
Gne, Rbis, Dnpep, Lcat, Mpnd, Fahd2a, Pmpca, Cdc50a, Rpl12, Apoa1, Idi1, Hspa8, Slc25a25, Mvd, Stap2, C9, Nae1, Hspe1, Hexa, Cp, Clta, Ftcd, Avpr1a, Nme1, Ier2,
Plaat3, Btg2, Igfbp2, Ctsf, Dnajc15, Rack1, Srd5a1, Eci3, Slc22a7, Smad5, Glmp, Apoa5, S100a16, Msmo1, Rps7-ps20, Fabp1, Slc22a1, Napa, Cyp2c6, Asgr1, Eif3g, Sub1, Gnmt, Pklr, Psmd6,
Pgrmc2, Sult2a1, Slc35b3, Psme1, Acadl, Atp5pb, Ifrd1, C4bpb, Cavin3, C1qb, Hmgn1, Luc7l2, Ndufb8, Ndufv2, Pfdn5, Lamtor2, Rpsa, Swi5, Rps11, Cyp51, Timm8a1, Acaa1b, Fmo5, Inpp5b, Psmb7,
Tars1, Vrk3, Ccl6, Emc3, Rab11a, Hadh, Lhpp, Aspg, Ddhd1, Ube2l6, Decr1, Ndufb5, Alcam, Nme2, Cox7b, Cd36, Canx, Arhgef7, Phb2, Rps20, Atp6v1c1, CES5, Fads2, Spp2, C3,
Pop5, Rps10, Atp5f1c, Gusb, Anapc11, Eef2, L3hypdh, Sod1, Bola1, Notch2, Cyp7a1, Atp5f1a, Pon1, Fasn, Dgat2, Mat1a, Srsf11, Hmgb1, Cpa1, Ndufa3, Ndufa5, RGD1565157, Nop53, Naxd, Nit1,
Sc5d, Ltap1, Hsd17b2, Urod, Cope, Ndufs6, Hmgcr, Serpina10, Pgap6, Rpl35a, Glod4, Apcs, Ninj1, Pdcd6ip, Tmem14c, Retsat, Fbxw5, Aif1, Mrpl9, Tmem11, Gadd45gip1, Fetub, Rpl32, Mrpl41, Psmc1,
Mlycd, Rab29, Arg1, Selenoh, Srrm2, Txn1, Itih4, Psmg1, Gadd45a, Rps8, Akr1c14, Hpn, Churc1, Rnf130, Shmt2, Serpina3c, Camk1, Sparc, RGD1564906, Os9, Ehhadh, Lmbrd1, Pfdn1, Tyrobp, Adh1c,
Tacr1, Apoe, Itpa, Plpp3, Rab17, Rps5, Rpl23, Rpl10a, Atp5po, Hal, Timm10, Rpl10, Usp14, Use1, Uqcrh, Washc3, C5l1, Ran, Mtx2, Ctsl, Plin3, Psmb10, Grpel1, Ube2g2, Mrps24,
Acss2, Nudt4, Atf3, Ndufaf8, Psme2, Tbca, Pxmp2, C1qc, Hacd2, Bri3, Pemt, Nedd8, Akap17a, Laptm4b, Rnaset2, Amacr, Guk1, Vkorc1, Osbpl9, Id2, Haao, Prlr, Pccb, Upb1, Alad,
Adtrp, Jtb, Ibsp, Slc25a20, Eef1b2, Zfand6, Pyroxd2, Lipc, Psmc2, Commd9, Nme3, Ca3, Cyp2e1, Gk, Dpys, Mrpl27, Macrod1, Ppp1ca, Gsta3, Azgp1, Ccdc126, Ebpl, Asgr2, Mrps35, Mrps12,
Gdf15, Urah, Vegfa, F10, Rps19, Pacc1, Tmem256, Wbp1l, Selenow, Pgcka1, Prodh2, Rbp1, Etfb, Tpt1, Pdcd2, Carhsp1, Atp5mf, Snrnp25, Hmg20b, Btf3, Psma6, Eif3h, Cfap20, Acy1, Wbp2,
Fcna, Vdac3, Psma5, Iah1, LOC120101643, Mrps16, Mrpl28, Rdh11, Yars1, Il33, Amfr, Abhd2, Mgmt, Atp6v1f, Atg101, Rbm8a, Mfsd2a, Cd74, Arhgef3, Sdf4, Rps6, Glul, Tmem135, Fbp1, Sert1,
Xylb, Sarnp, Acads, Snrpel1, Bag3, Ppdpf, Grhpr, Mvk, Polg2, Fcgrt, Slc25a30, RGD1561181, Cops4, Ndufb7, Naxe, Depp1, Npc2
